# WT1

Organism: Homo sapiens
Source: Harmonizome dataset LINCS L1000 CMAP CRISPR Knockout Consensus Signatures
Set type: gene perturbation
Association: gene-gene associations by differential expression of gene A following perturbation of gene B
Measurement: gene expression by L1000 assay

Wilms tumor 1. This gene encodes a transcription factor that contains four zinc-finger motifs at the C-terminus and a proline/glutamine-rich DNA-binding domain at the N-terminus. It has an essential role in the normal development of the urogenital system, and it is mutated in a small subset of patients with Wilms tumor. This gene exhibits complex tissue-specific and polymorphic imprinting pattern, with biallelic, and monoallelic expression from the maternal and paternal alleles in different tissues. Multiple transcript variants have been described. In several variants, there is evidence for the use of a non-AUG (CUG) translation initiation codon upstream of, and in-frame with the first AUG. Authors of PMID:7926762 also provide evidence that WT1 mRNA undergoes RNA editing in human and rat, and that this process is tissue-restricted and developmentally regulated. [provided by RefSeq, Mar 2015] (NCBI Entrez Gene Database, 7490)

Increased expression (249):
MAP7, VCAM1, NNMT, ADIRF, QDPR, GPR137B, UGT2B28, CCL19, SERPINE2, MT1F, TOB1, CLU, ALCAM, UGCG, HOXC6, CHI3L1, MT1X, CXCL14, SLC27A2, ALDH8A1, SLC38A1, TXNDC9, MT1E, ARG1, SLC1A1,
GOLT1B, RPS4Y1, SCGB2A2, DNASE1L3, PCK1, UGT2B15, RPS27L, MT1G, MT1H, CD40, PHF20, CYP4F3, XPNPEP1, USP7, TIMM22, CPVL, CHPT1, SATB2, RRAGC, CLGN, HTRA1, SLC3A1, MMP9, TPSAB1, CXCL9,
CYFIP2, CLC, TOX3, ZBTB38, PRSS8, ATP5F1E, SLCO1B3, QPCT, MCUR1, ANPEP, TNFAIP6, RPA3, SRGN, PPP2R3C, BANP, SLC30A1, CCL21, PDPK1, SLC39A8, GLOD4, MT1HL1, PRKACB, INTS6, EPHB2, SKAP2,
FGFR3, UGT2B17, MAP1LC3B, TM9SF3, PPP3CA, FAM162A, SLC20A1, IL7R, HSD11B1, HPCAL1, GSK3B, GGH, EIF1AY, FABP1, H2BC5, ARPC4, MFAP3L, PIP4K2C, CXCL12, MPC1, FKBP14, DEFA4, CTSA, DNAJB1, GREM1,
ACAT2, SEPHS2, YWHAB, BRD2, HOXC10, TEX30, SSX2IP, ZNF91, TPP1, AMDHD2, APMAP, CCL15, PPIH, FXYD2, GLYAT, LSM5, LAGE3, PTER, EXOSC4, SLC46A3, SGK1, SIKE1, YTHDF1, RLIG1, HMGCS2,
CA12, PRG2, SNRPG, ABCB1, GLIPR1, GSTO1, CXCL6, NUP58, TMEM106B, OSBPL8, PLEKHF2, TRIM8, SEC62, NOTCH2NLA, PDZK1, NME4, IRX5, NOAZFP, NINJ2, DNAJC3, FTH1, NPC2, GARRE1, CTSG, PTGDS,
SLC44A4, ITGAV, BBOX1, EVA1B, PIPOX, JADE1, ADH6, PPM1H, CTSW, KRAS, WASL, LYRM1, RAP1GAP2, NPY, BTG1, SPCS3, SOX9, PF4, GALNT1, BEX3, UGT2B4, SFXN3, CRK, COBLL1, ATP5ME,
LRFN4, COMMD8, SHLD2, GSTM3, DEGS1, DYNLRB1, SMURF2, HBB, DEF8, TYRP1, SLC22A1, CRP, RNASE2, CNIH1, RAPSN, SH3BGRL, LIPC, MT2A, GLUD1, AKR7A2, SPINK4, TAP1, SLCO4C1, FAM171A1, CPS1,
GUCY1B1, SEL1L3, DAB2, GNG5, PLXNC1, PRSS3, EIF4E2, DNAJC12, TYROBP, SLC19A2, ALDOB, RWDD1, IPCEF1, SPINK2, CLCN7, WASHC3, LOC283683, PIK3IP1, SMAD2, ELOVL1, PTK2B, CYP27B1, CCDC92, HAUS3, COMP,
ERGIC2, CTBS, TSC22D1, PXDC1, ATP6V0A1, RAPGEF5, TRMT112, SCAND1, AMACR, CRIP1, CEACAM8, KRT10, TECR, DNAJB14, GCAT, HP, LONP2, BBX, DPEP1, EMC7, TSPAN13, MAP3K5, GNAS, CMC2

Decreased expression (250):
ACTG2, MYBPC1, CASP10, TNNC1, TTN, CAV1, DMD, XIC, RCBTB2, ACTA1, DES, TNFSF10, DLK1, POSTN, COLEC12, SIRT3, FHL1, FABP4, KRT13, MYL2, TNNC2, KLHL41, COL1A2, FHOD3, COL15A1,
MYL1, MEIS2, PEG10, SLC16A1, MYOT, FBLN1, MB, ATP1A2, MYH2, PAM, CKM, EMP1, GABRP, ACTA2, LPAR6, ACTC1, AKR1B10, SFRP1, MAOA, HPGD, ADM, NID1, COL4A5, PTN, P3H2,
FXYD3, TPM3, COG7, A2M, MDK, CSRP3, SEMA3C, CX3CR1, SLN, PTP4A3, RTN2, SMPX, MYOF, DHRS3, ATP2A2, PGD, SVIL, FXYD6, ANXA2, NELL2, YBX3, DCHS1, MGP, TSPAN7, LAMA4,
SCD5, ADGRL2, CA3, PEG3, LY6D, HSPB8, C3, KRT19, NES, COL6A3, MSMB, PALMD, FCGBP, GPC3, MYL11, FGFBP1, EGR2, COL4A6, DENND2B, GRK5, SPRY1, NIBAN1, VWF, PLCB1, ATF4,
DAPK1, NCAM1, ENTREP1, TNNI1, THBS4, TNNI2, COL3A1, MTUS1, INHBB, RGS5, MYH11, OPHN1, SORBS1, HACD1, EGR1, MPZL2, ME2, ADH1B, SPRR3, FN1, TPM2, TNS1, SNX7, GCNT3, ABCG2,
IL32, ATP2A1, F3, OLFML2A, ID1, SYNM, COL5A2, TARBP1, MRPS16, ASNS, IL27RA, IFRD2, LGALS3BP, ADIPOQ, ARG2, P2RX4, FABP5, RGCC, CASQ2, RTN1, PYGM, TGFA, SEPTIN10, LMOD1, KIF5C,
MYOZ2, TFAP2C, PTPRE, ASS1, SSPN, GRP, AKR1C2, SYNE3, SERPINB2, SALL2, MYBPC2, COL21A1, IKBKE, PBX1, INAVA, ALDH1A1, ACTN2, SPARCL1, ALDH1A3, PPARG, MYOZ1, OGN, FLI1, YWHAH, FBN2,
IFT57, SNHG14, CAV2, PADI2, LHFPL6, FMO2, GIMAP4, TRIB3, ETHE1, TRIM16, STON1, PLN, CD200, GALNT12, CHI3L2, SERPINA3, DLG5, LGALS13, PHC1, HSPB3, PDLIM3, HSPB6, PRKACA, TSPAN8, JPT1,
IGSF3, CCNB1, DTX4, TMC5, RAB15, MFAP4, SNAP25, KRT15, AUH, GYS1, ANXA1, AOC3, PACSIN3, PDE4B, MYH7, KDM6A, ACTB, CHRDL1, TUBB2A, RNPEP, ID3, AKAP12, PADI3, ADAM22, FILIP1L,
AMPD1, HSPB7, MTMR11, CASQ1, NUSAP1, ABCA1, KRT17, AGTPBP1, OAZ1, RXRA, TMEM255A, MTA1, ZFPM2, TAGLN, CASD1, ETS1, DLD, FMOD, CNN1, PPFIBP2, TMEFF1, SOX11, RAB25, SAMD9, MDFIC

Link: https://ncbi.nlm.nih.gov/gene/7490
